Organism: Homo sapiens
Source: Enrichr library FANTOM6 lncRNA KD DEGs
Set type: genes differentially expressed after knockdown, knockout, mutation or overexpression of the named gene
Resource: https://fantom.gsc.riken.jp/6/

Up-regulated or higher (76):
UTS2B, ZNF528-AS1, CCNG1, WNT9A, MZF1-AS1, ZNF502, ZNF273, ZNF43, LOC105378663, BCLAF1, OSGIN2, ZNF350-AS1, LOC100128398, SPP1, PARPBP, TXNRD1, APOL2, ZNF841, NKAPL, ZNF232, ZNF107, DGKE, RPSAP52, ZNF677, ZNF880,
DCUN1D2, ZNF30, PURPL, STEAP1, RRAGB, SLC3A2, LNCTAM34A, TMEM161B, ZNF583, ZNF528, FABP4, ZNF418, ZNF540, CUZD1, SLC7A11, LOC124903002, POGLUT1, EML2-AS1, ZNF610, LNROP, SUGCT, SNHG26, TMEM71, TYMSOS, ACER2,
MIR34AHG, OSGIN1, LOC100419928, TNFRSF10A, ZNF850, ZNF611, OXCT2, WHAMM, SLC35E3, APCDD1L-DT, PSCA, ZNF274, TMEM116, DDB2, ZNF578, ZNF600, SSTR1, LAMB3, ZNF582-DT, ZC3H8, ZNF560, B3GALT9, NMRAL2P, FAM24B, SAAL1,
ZNF506

Down-regulated or lower (49):
CASC2, CD302, CEND1, CKB, CLN5, COL21A1, CTHRC1, CUL7, FBXL7, FZD7, GPC4, HIBADH, HLTF, IPO8, IQCK, ITGA4, KIF1B, LAMA4, LGALS3, LHPP, LINC00857, MACROH2A2, MAP2, MIR199A2, MMAB,
MME, NAB2, P4HA1, PABPC1L, PARVB, PCSK9, PDE5A, PEG10, PEX1, PFKL, PHGDH, PPP1R3C, PPP2R3A, PYGB, RGS2, RHOBTB3, RIPOR2, RUVBL2, SLC35B4, SLC7A14, SUPV3L1, TMEM165, TMEM87B, TRIP4

Gene list: LL22NC03-86G7.1-ASO_G0224086_04-DEGs
